Organism: Homo sapiens
Source: Enrichr library LINCS L1000 Chem Pert
Set type: genes differentially expressed after treatment with a drug or compound
Resource: https://clue.io/

Up-regulated or higher (183):
ABHD4, ABLIM1, ACTG2, ADAM10, ADIRF, ADM, AHNAK2, AKR1C1, AKR1C2, ALDH1A1, ALDH3A1, ALDH3A2, ANXA4, AOPEP, APOL1, ARL6IP5, ASS1, ATF3, ATP2B4, ATP9A, BCL6, BLVRB, BST2, BTG1, C1R,
C3, CAPN1, CARMIL1, CBLB, CCL20, CD24, CDR2L, CFB, CFD, CLDN7, CLU, COL15A1, COL1A1, CRABP2, CRYAB, CSTA, CTSD, CXCL5, CYP4B1, DCN, DDR1, DEFB1, DEPP1, DES, DHRS3,
DLG5, DNAJB2, DSP, ELF3, EPS8L2, FABP3, FBLN1, FHL1, FILIP1L, FTH1, FXYD3, GM2A, GPER1, GPNMB, GPR87, GSN, H2AC25, H2AC6, H2BC5, HCAR3, HPGD, HSPB1, HSPB8, ID1, ID2,
IDH1, IDO1, IFI27, IFI6, IFITM1, IL1B, IL1RN, IL32, ISG15, KIF2C, KLF4, KRT13, KRT15, KRT19, KRT23, KRT4, KRT6A, LCN2, LGALS3BP, MAN2B1, MATN2, MEIS1, MFAP5, MME, MTSS1,
MUC1, MUC16, MVP, MXRA5, MYL9, NEBL, NOTCH1, NUPR1, OPTN, ORAI3, OSR2, P4HTM, PBX1, PDCD4, PDLIM1, PIK3C2B, PIR, PLAAT4, PLAC8, PNRC1, PPL, PRSS8, PSG5, PTGES, PTGIS,
PYCARD, RAB25, RAB9A, RABAC1, RARRES1, RASGRP1, RASSF2, RFX5, RGS2, ROBO1, RPS27L, S100A14, S100A4, S100A8, S100P, SCARB1, SCD, SCGB1A1, SCNN1A, SERPINB13, SERPINB2, SERPINB3, SERPINF1, SH3YL1, SLPI,
SOD2, SORBS1, SOX4, SPATA20, SPINT1, SPINT2, SYNE2, TACSTD2, TAPBP, TCEAL4, TENT5A, TERT, TIMP2, TM7SF2, TNFAIP3, TNNC1, TNS3, TNXB, TP53I3, TRIM16, TRIM22, TRIM29, TSC22D3, TXNIP, VAMP8,
VAV3, VLDLR, VNN1, VPS51, WBP1L, WFDC2, YPEL5, ZFAND5

Down-regulated or lower (131):
- BHLHE41 (basic helix-loop-helix family member e41)
- RRM2 (ribonucleotide reductase regulatory subunit M2)
- MCM6 (minichromosome maintenance complex component 6)
- KIF18B (kinesin family member 18B)
- SPRY4 (sprouty RTK signaling antagonist 4)
- TMPO (thymopoietin)
- CDC6 (cell division cycle 6)
- FKBP11 (FKBP prolyl isomerase 11)
- PARP2 (poly(ADP-ribose) polymerase 2)
- ODC1 (ornithine decarboxylase 1)
- GUCY1A1 (guanylate cyclase 1 soluble subunit alpha 1)
- CHEK2 (checkpoint kinase 2)
- PHLDA1 (pleckstrin homology like domain family A member 1)
- TMEM158 (transmembrane protein 158)
- EGR3 (early growth response 3)
- CCND1 (cyclin D1)
- STEAP1 (STEAP family member 1)
- MCM7 (minichromosome maintenance complex component 7)
- UBE2S (ubiquitin conjugating enzyme E2 S)
- UPP1 (uridine phosphorylase 1)
- H4C3 (H4 clustered histone 3)
- DOCK4 (dedicator of cytokinesis 4)
- FOS (Fos proto-oncogene, AP-1 transcription factor subunit)
- PRIM1 (DNA primase subunit 1)
- SH2B3 (SH2B adaptor protein 3)
- MSH6 (mutS homolog 6)
- HAT1 (histone acetyltransferase 1)
- AURKB (aurora kinase B)
- CXCL14 (C-X-C motif chemokine ligand 14)
- GINS2 (GINS complex subunit 2)
- SPARC (secreted protein acidic and cysteine rich)
- DUSP6 (dual specificity phosphatase 6)
- EGR1 (early growth response 1)
- MCM10 (minichromosome maintenance 10 replication initiation factor)
- RFC5 (replication factor C subunit 5)
- CCN1 (cellular communication network factor 1)
- PLAU (plasminogen activator, urokinase)
- SERPINE2 (serpin family E member 2)
- RFWD3 (ring finger and WD repeat domain 3)
- YKT6 (YKT6 vesicular SNARE protein)
- GINS1 (GINS complex subunit 1)
- PDE4B (phosphodiesterase 4B)
- BRCA1 (BRCA1 DNA repair associated)
- NFIB (nuclear factor I B)
- UAP1 (UDP-N-acetylglucosamine pyrophosphorylase 1)
- IGF2BP3 (insulin like growth factor 2 mRNA binding protein 3)
- DUSP4 (dual specificity phosphatase 4)
- GAL (galanin and GMAP prepropeptide)
- DDX10 (DEAD-box helicase 10)
- HACD3 (3-hydroxyacyl-CoA dehydratase 3)
- SLBP (stem-loop histone mRNA binding protein)
- ANO1 (anoctamin 1)
- CDK1 (cyclin dependent kinase 1)
- LBR (lamin B receptor)
- EXO1 (exonuclease 1)
- NETO2 (neuropilin and tolloid like 2)
- KIF14 (kinesin family member 14)
- HBEGF (heparin binding EGF like growth factor)
- F2RL1 (F2R like trypsin receptor 1)
- DLGAP5 (DLG associated protein 5)
- SOX9 (SRY-box transcription factor 9)
- NCAPG (non-SMC condensin I complex subunit G)
- SACS (sacsin molecular chaperone)
- SMAGP (small cell adhesion glycoprotein)
- POLR3G (RNA polymerase III subunit G)
- BOP1 (BOP1 ribosomal biogenesis factor)
- TIPIN (TIMELESS interacting protein)
- CKS1B (CDC28 protein kinase regulatory subunit 1B)
- SHCBP1 (SHC binding and spindle associated 1)
- CCNA2 (cyclin A2)
- CHI3L1 (chitinase 3 like 1)
- TACC3 (transforming acidic coiled-coil containing protein 3)
- HHEX (hematopoietically expressed homeobox)
- VIM (vimentin)
- MCM2 (minichromosome maintenance complex component 2)
- GTSE1 (G2 and S-phase expressed 1)
- SPATS2L (spermatogenesis associated serine rich 2 like)
- HMGB2 (high mobility group box 2)
- CEP55 (centrosomal protein 55)
- CD320 (CD320 molecule)
- PHLDA2 (pleckstrin homology like domain family A member 2)
- CENPU (centromere protein U)
- CDC20 (cell division cycle 20)
- RAC2 (Rac family small GTPase 2)
- NT5E (5'-nucleotidase ecto)
- MYBPC1 (myosin binding protein C1)
- FEN1 (flap structure-specific endonuclease 1)
- HMGA2 (high mobility group AT-hook 2)
- S100A12 (S100 calcium binding protein A12)
- SCGB2A2 (secretoglobin family 2A member 2)
- IL13RA2 (interleukin 13 receptor subunit alpha 2)
- TFAM (transcription factor A, mitochondrial)
- ASPM (assembly factor for spindle microtubules)
- NPY (neuropeptide Y)
- SPRY2 (sprouty RTK signaling antagonist 2)
- NRGN (neurogranin)
- MCM4 (minichromosome maintenance complex component 4)
- ZWINT (ZW10 interacting kinetochore protein)
- DBF4 (DBF4-CDC7 kinase regulatory subunit)
- ETV5 (ETS variant transcription factor 5)
- CENPA (centromere protein A)
- MAD2L1 (mitotic arrest deficient 2 like 1)
- ENC1 (ectodermal-neural cortex 1)
- MELK (maternal embryonic leucine zipper kinase)
- PUF60 (poly(U) binding splicing factor 60)
- FOSL1 (FOS like 1, AP-1 transcription factor subunit)
- MCM5 (minichromosome maintenance complex component 5)
- CCNF (cyclin F)
- EGR2 (early growth response 2)
- SYNJ2 (synaptojanin 2)
- SRGN (serglycin)
- DCBLD2 (discoidin, CUB and LCCL domain containing 2)
- EPB41L2 (erythrocyte membrane protein band 4.1 like 2)
- IER3 (immediate early response 3)
- LTF (lactotransferrin)
- ETV1 (ETS variant transcription factor 1)
- PMAIP1 (phorbol-12-myristate-13-acetate-induced protein 1)
- VRK1 (VRK serine/threonine kinase 1)
- FHOD1 (formin homology 2 domain containing 1)
- DTL (denticleless E3 ubiquitin protein ligase adapter)
- SUV39H1 (SUV39H1 histone lysine methyltransferase)
- PLK1 (polo like kinase 1)
- CDC25A (cell division cycle 25A)
- NAV3 (neuron navigator 3)
- SLC20A1 (solute carrier family 20 member 1)
- GALNT3 (polypeptide N-acetylgalactosaminyltransferase 3)
- AZGP1 (alpha-2-glycoprotein 1, zinc-binding)
- STX1A (syntaxin 1A)
- RFC3 (replication factor C subunit 3)
- TMEM97 (transmembrane protein 97)
- POLE2 (DNA polymerase epsilon 2, accessory subunit)

Gene set: LJP006 MCF10A 24H-AS-605240-1.11
